Organism: Homo sapiens
Source: Harmonizome dataset LINCS L1000 CMAP CRISPR Knockout Consensus Signatures
Set type: gene perturbation
Association: gene-gene associations by differential expression of gene A following perturbation of gene B
Measurement: gene expression by L1000 assay

Increased expression (249):
TM9SF3, GAPDH, CLU, GLOD4, NUSAP1, ZBTB18, ALCAM, CXCL12, DNAJA3, DCXR, VCAM1, SNX11, IGFBP2, HBB, MAP7, PUF60, NTS, SOX9, SELENOP, GLUD1, HSD11B1, HMGN5, NMU, ARL6IP1, CHEK2,
FCER1A, RAPSN, NPY, AKR7A3, DNASE1L3, MAP3K5, TMSB15A, H2AX, GATM, RNASE2, RPS4Y1, GCA, EXPH5, RAD23B, PPP3CA, ENPP4, ZDHHC6, PRC1, LUM, PCP4, CDC20, INSIG1, TFF3, HAL, TMEM106C,
SSX2IP, HGSNAT, SRD5A1, HELLS, PACSIN2, STEAP1, VDAC3, SLC37A4, CST3, CPB1, PRG2, CEP55, GPM6A, PDP1, PRKACB, KIF11, GLUL, NEK2, ERI2, RAB20, HMGB2, GLO1, IL1R1, PLEKHF2, CDKN3,
DLGAP5, CASP2, CCL21, ADH1C, SORD, HMGB3, TARP, TMPRSS4, ECI2, CCL15, CTBP2, SHTN1, PDCD4, SLC26A2, IMPA2, TMEM176B, RUFY3, GRB14, NCAPD3, ERLIN2, RPA3, IDH2, PEX11A, IGFBP5, NUCKS1,
CRIP2, DACH1, AKR7A2, MCOLN1, PEX3, SHLD2, CADM1, C1orf115, HADHA, THAP12, TMEM106B, PPP2R5C, OIP5, PEX7, PPP3CB, CCNA2, JCHAIN, CPVL, MAOB, CXCL9, CDCA8, TPSAB1, RPS5, APMAP, DHCR7,
ANPEP, LANCL1, PSRC1, ELOVL6, ARL3, GTSE1, CCNF, MT1E, ASB13, COG2, MYBL1, LEPR, ARG1, GRHL2, RAD21, DCK, MT1F, TST, CYP39A1, GATA6, TIPRL, USP7, GINS1, GANAB, CPT1A,
TMEM158, CCNE2, DDAH1, BIRC5, PID1, ALDH6A1, GPM6B, VRK1, ANO10, GNB1, GSTT2, H1-0, UAP1, ANG, CPS1, GLB1L2, NNMT, MAD2L1, DCLRE1A, CHI3L1, NR2F1, RACGAP1, SHOC2, FBXO5, AGPAT5,
SRSF1, ACOT7, DDHD2, AADAC, ACP3, KIF4A, CNNM3, FOXM1, GSTO1, POLE2, EREG, ATP6V1B2, SEPHS1, RARRES1, WBP1L, MCM6, IFT27, EPHA4, APLP2, PXMP4, NRGN, SGMS1, PCCA, CSTF2T, CYP4F3,
TMEM14A, CHN2, RSBN1, PCYOX1L, CYP2E1, NEBL, MSMB, RFC3, UGT2B15, KIF1B, DET1, PRDX3, PPM1H, DHFR, NR2F2, MORF4L1, NEIL3, PLEK, PHACTR2, SUV39H1, CCL19, SLC27A2, ABHD10, EIF4E, RLIG1,
RNASE6, GUCY2C, PER3, EPHX1, MTARC2, LBR, MTCH2, CR2, PDK3, CYFIP1, MB, CPA3, DEK, PIK3R1, TMEM176A, AMD1, NDUFB8, AURKA, SPC25, MYB, NIPSNAP2, E2F8, EIF2AK2, ABHD6

Decreased expression (249):
DNMT3A CXCL8 HSPA1A TM4SF1 CASP10 FABP4 TNFSF10 AQP3 MX1 ASS1 S100A9 PDZK1IP1 TFPI2 ISG15 TRIP6 IFI44 OAS3 LCN2 ATF3 LAMB1 SIK1 RBM34 IFI44L FN1 KRT13
CDKN1A RBMS1 IFIT3 MVP XAF1 IFIT1 HSPB8 SLPI MX2 PTK2 JMJD6 AIM2 KRT17 OAS1 IFI16 ID3 TICAM1 XIC GADD45A MGLL CEACAM6 CXCL1 SNHG14 IL1RN IFITM1
MET KRT14 RSAD2 INAVA IL1B MDK LGALS3BP AKR1B1 CRYAB ISG20 RGCC FABP5 ITGA6 TGFA NR4A1 CD55 ECM1 IGF2BP3 NFKBIA SMAD7 CRABP2 LCP1 PARP12 S100A10 LAMB3
PELI1 GNAS SAMD9 S100A2 POSTN PLK2 CSRP2 SERPINH1 GPC3 GABRE OAS2 G0S2 JAK1 BMP2 IRF7 ZC3H12A ADIPOQ POU2AF1 CX3CL1 AKR1B10 SPRR3 LPAR6 CCN2 FILIP1L BST2
KRT15 TMEM243 DHRS2 HMOX1 MECOM SERPINB1 MEOX2 TNFRSF10B ZNF423 RIGI PPARG RRAD DUSP5 CDA RNF128 ELK3 HBEGF ANXA1 HSPH1 IL6 IL1A PTP4A3 PMAIP1 KRT16 NR4A2
YPEL5 MAGEA3 PDZD2 POLR2D LY6D CUX1 TNNC1 FGFBP1 FXYD5 ZNF195 SFRP1 EPS8L2 ANGPT2 SCD5 H1-2 THBS4 TRIM22 FNDC3B CYP4B1 DBN1 ADAM10 SPINK1 COL15A1 BEX4 GPRC5A
ANKRD11 INHBA BTG2 KLF2 ADGRL2 DNAJC2 GNG11 COL1A1 LYPD1 DYNLL1 CTSZ SYNGR3 IFITM3 EMP1 MALL RTCA S100A12 SPRR2B RGS5 CLEC2B C3 CNOT4 HSPA6 SLC6A14 H2BC12
HSPB1 FGD6 HERC5 RHBDF2 GCNT3 GDF15 LRP4 ADAMTS1 H2AC6 ZC3HAV1 GBP2 HSP90AA1 TRIM29 TOR4A MMP3 TNFAIP3 FOSB UCP2 CCL20 HOPX LAMA2 OASL SAMD4A EHD3 CRK
SERPINB2 PARD3 EGR1 LYPD3 H2BC5 MAGEA1 PGGHG MAST4 NEU1 IL36G UPP1 MCM2 ZNF83 RSRC2 RFTN1 SPRR1A TPM4 TNFAIP2 MMP10 FXR1 FCGBP CEACAM1 IFRD1 RHCG IVL
AFP TENT5A MZB1 PLOD3 PLAT MYO1B TGFBI SFRP4 EPHA2 PLBD1 OPHN1 VPREB1 VPS37B WIPI1 FHL2 SGK1 AMDHD2 PLIN1 MMP7 CD70 YBX3 ITIH5 LAMC2 DNAJA1

Gene list: SYN1
synapsin I. This gene is a member of the synapsin gene family. Synapsins encode neuronal phosphoproteins which associate with the cytoplasmic surface of synaptic vesicles. Family members are characterized by common protein domains, and they are implicated in synaptogenesis and the modulation of neurotransmitter release, suggesting a potential role in several neuropsychiatric diseases. This member of the synapsin family plays a role in regulation of axonogenesis and synaptogenesis. The protein encoded serves as a substrate for several different protein kinases and phosphorylation may function in the regulation of this protein in the nerve terminal. Mutations in this gene may be associated with X-linked disorders with primary neuronal degeneration such as Rett syndrome. Alternatively spliced transcript variants encoding different isoforms have been identified. [provided by RefSeq, Jul 2008] (NCBI Entrez Gene Database, 6853)
Link: https://ncbi.nlm.nih.gov/gene/6853
